Organism: Rattus norvegicus
Source: Enrichr library DrugMatrix
Set type: genes differentially expressed in rat or human cells and tissues after a compound
Resource: https://ntp.niehs.nih.gov/drugmatrix/

Up-regulated or higher (347):
Rbpms2 Psma6 Cox7b Mat2b Rnasek Cdc42 Ap1ar Rad23b Rrp7a Myadm Trpc4ap Sub1 Gpx2 Zc3h15-ps3 Ddx39a Fam120a Ppp1r15a Gabarap Tsc22d1 Herpud1 Sdf2l1 Stip1 Clta Kdelr2 Cog2
Plat Hspa5 Echdc2 Gc Cisd1 Eef1g Polr2g Vdac2 Rpl6 Eif5 Pgap6 Lmcd1 Ran Mapk6 Hypk Bex3 Osbp Itpa Tpp1 Atp6v1h Timm8a1 Ca3 Rnh1 Nptxr Ethe1
Adh1c Atp5mc1 Atp5f1d Tmbim6 Slc3a2 Gbe1 Fasn Itih3 Fez2 Tprg1l Ppm1a Gsr Pmvk Kansl2 Ldha Atp5pb Egln1 Pgam1 Epcam Dpp7 Skap2 Cstb Rpl29 Gpm6a Acta1
Pelo Tmed10 UGT1A6 Uap1l1 Hnrnpa1 Ndufb11 Yipf5 Ndrg1 Rab5if Ywhag Rps11 Tgif1 Abcf1 Plin3 Dennd5a Pecr Lage3 Asah1 Col4a5 Vkorc1 Dot1l Rab11b Tgm2 Shmt2 Puf60
Apoa2 Pigu Mrps18b Nme2 Sec11a Mpc1 Etf1 Sncg Slc35e3 Eif3g Abhd2 Kmt5c Spcs3 Azgp1 Clic4 Ctsl Hadhb Plekhb2 Reep6 Cav1 Arl8b Rexo4 Septin2 Slc38a2 Tmem175
Tmed2 Timcc Tnfrsf12a Psmc5 Coa5 S100a10 Adss2 Tubb4b Fhl2 Gusb Arih1 Maob Tceal9 Ppp2r1b Sms Rps8 Marcksl1 Lars1 Rheb Macir Ppif Anxa5 Trnt1 Ephx1 Atp6v1f
Mrpl28 Atp5f1a Laptm4b Gdi2 Cox6a2 Ccl2 Nr0b2 Retsat Trak2 Rps3a Col4a1 Spns1 Pdia4 Cd14 Dstn Eif4ebp1 Psme3 Ttc1 Cttn Rnps1 Kcna2 Wdr1 Rsad2 Rack1 Psmb2
Esam Itm2c Sqor Abhd17c Lgals3 Lypla2 Alb Ang Ctsd RGD1565157 Cr1l P4hb Hbs1l Atf3 Myh9 Mrpl53 Grpel1 Sec22b Ube2z Ndel1 Perp Pnp Zfp36l1 Cyp51 Tuba1b
Bzw1 Fermt2 Papss2 Ccng1 Cuta Calm2 Eif2s1 Cdh17 Tm4sf4 Suclg1 Sc5d Nek9 Dsp Acta2 Degs1 Mdh2 Ddx50 Tagln Wdr36 Lamtor1 Atp5po Serpina3m Taldo1 Ptpn11 Yae1
Bax Cnn2 Tbca Cltc Serpina10 Gsta2 Pole4 Snapin Ciapin1 Ybx3 Sars1 Manf Cryab Rraga Paics Pawr Hmox1 Plec Pgk1 Tpm4 Psmb4 Psmd2 Prdx2 Mgmt Rps10
C1qbp Lrrc42 Apoa5 Grn Atp6ap2 Arfrp1 Slc25a3 Chordc1 Xylb Mtmr11 Tes LOC120101643 Ppp6c Trir Nme1 Casp7 Dlat Pabir1 Hhex Prdx1 Pdia3 Dnase2b Dohh Ppp2cb Fat1
Txndc12 Cnn1 Rbpms Nptn Map2k1 Rpl32 Atp5mc2 Slc7a12 Dnajb6 Gpnmb Ankrd13c Hprt1 Cacybp Rpl10 Glmp Ninj1 Tmem43 Aopep Cd63 Cops9 Psmc1 Ccn2 Stk10 Atp6v0b Srxn1
Nupr1 Hspb8 Adm Clu Dio3 Bri3 Gtpbp2 Klc1 Rps7-ps20 Atp6v1a Gpha2 Lamp1 Oser1 Pitpnb Cox5a Scp2 Ypel3 Fkbp1a Gspt1 Dnttip2 Ap3m1 Fetub Cdc50a Tspan31 Rps5
Secisbp2l Prcp Eif2s2 Mfge8 Dusp2 Canx Ndufb8 Atp1b3 Tspan12 Msmo1 Gstp1 Atp6v1c1 Pttg1ip Tmem222 Ifrd1 Prkar1a Vps29 Rab11fip5 Ssr2 Sigmar1 Cnn3 Fnbp4

Down-regulated or lower (253):
Cnp, Top1, Mbd3, Hddc2, Babam2, Acadm, Serpina3c, Vmp1, Sox4, Psma4, Rpl39, Nudt21, Klf6, Ndufa5, Rps20, Glyatl2, C9, Plpp3, Apoe, RGD1563521, Sft2d2, Snw1, Srrm2, Ptgr1, Anp32a,
Eef1b2, Serping1, Tagln2, Slc40a1, Cyp2c22, Pmpca, Psmb10, Acadl, Dcakd, Selenow, Cxcl1, Eif5b-ps1, Adtrp, Stx4, Tjp2, Arhgef7, Cxxc5, Psme1, Gstm1, Gsta3, Ldhd, Naxe, Dis3l, Selenof, Ubl3, Ccnt2,
Lamp2, Tst, Wfdc2, Khk, F10, Park7, Ugp2, Asgr1, Cops4, Usp5, Cyp2c6, Map2k5, Prph, Dnpep, Slc4a4, Atp5mc3, C3, Irf7, Mtarc2, Akr7a3, Slc39a4, Esd, Cp, Serpina3n, Phb2,
Psma5, Rps15, Dram2, Mtdh, Rnls, Mterf4, Srd5a1, Mrpl16, Rps19, Pah, Tmem50a, Tcp1, Hnrnpm, Rarres2, Sptbn1, C5h1orf174, Bsg, Cops6, Wsb2, Nipsnap3a, Ckap5, Tmem128, Psmc2, Sar1b, Dus1l,
Akr1a1, Brox, Ldhal1, Lurap1l, Hspe1, Snn, Mxd4, LOC100910973, Gstt3, Ythdf3, Apcs, Ubl4a, Plbd2, Lbp, RGD1564906, Sert1, Fkbp11, Rhoc, Armc10, Glul, Psmb3, Mrps12, Rbis, Acadvl, Ndufb7,
Pigr, Dnajc15, Ptpn21, Lcn2, Rbp1, Wbp1l, Sod2, A2m, Slc22a18, Churc1, Fth1, Il15, Rnaset2, Psme2, Tars1, Tmem183a, Nap1l4, Rab11a, Dusp3, Hrg, Pgap2, Srm, Mif, Nudt16l1, Selenbp1,
Stt3b, Cfi, Btbd2, Ugt2b15, Nrep, Gadd45a, Tcea3, Sod1, Sorbs2, Tmem256, Cxcl9, Znrf1, Hp, Flna, Pyroxd2, Med20, Abcb11, Lsr, Alcam, Pbld1, Ppp3ca, Ddx6, Urod, Acaa2, Tmem223,
Ugdh, Rtn4, Stk38, Stap2, Tmem176a, Psme4, Ube2e2, Med25, Nf1, Copb2, Mpp1, Tmod3, Havcr1, Nsa2, Rpl23, Tbce, Tmed9, Pon1, Abcb6, Srsf5, Arl6ip5, Palm2akap2, Txn1, Stard10, Agrn,
Apoc1, Pcbp1, Rnf10, Ndufb5, Ube2l6, Lhpp, Map3k12, Rps6, Pnrc1, Resf1, Lamtor2, Urah, Srsf11, F5, Gda, Cideb, Cpne3, Ndufb10, Vtn, Cd302, Actl6a, Sf3b2, Popdc2, Selenop, Nfib,
Ddx24, Akt1, Csde1, Cyb5a, Ppfibp1, C13h1orf115, Cpb2, Slc38a4, Sdhd, Hmgn3, Slc2a9, Nlgn2, Pgrmc1, Mrpl10, Hao2, Apoa1, Grhpr, Spp2, Psmb7, Mpnd, Ywhah, C4bpb, Cxcl11, Atosb, Farsb,
Mgat3, Poglut1

Set: Desloratadine-57 uM in DMSO-Rat-Primary rat hepatocytes-1d
